Gene list: Differential Genes Ad169-Infected Mrc5 GSE120890 1
Species: Homo sapiens
Database: Enrichr library RNAseq Automatic GEO Signatures Human
Study: GSE120890
Set type: genes differentially expressed between conditions of a GEO RNA-seq study

Up-regulated or higher (250):
A2M, ABCA1, ABCC4, AC013461.1, ACSL4, ACTA2, ACTG2, ACTN1, ADAM10, ADAMTS1, ADAMTS12, ADD3, ADGRA2, AHNAK, ANGPTL2, ANO4, ANTXR1, ARHGAP28, ARID5B, ASPH, AXL, BDKRB2, BICC1, BMP4, C14orf132,
C1R, C1S, CADM1, CALD1, CAV1, CCDC80, CCND1, CD44, CDC50A, CDH11, CDH6, CDKN1A, CEMIP, CHRM2, CKAP4, CLMP, COL12A1, COL16A1, COL1A1, COL1A2, COL3A1, COL4A1, COL4A2, COL4A5, COL5A2,
COL6A1, COL6A2, COL6A3, CPED1, CRIM1, CTHRC1, CTSC, CTSK, DAB2, DCBLD2, DCN, DDR2, DKK3, DPP4, DPYSL3, DSEL, DST, DYNC2H1, EDIL3, EEF1A1, EFEMP1, EFEMP2, EGFR, EHD2, ELL2,
EMILIN1, EPAS1, EXT1, F2R, F3, FAM114A1, FAP, FAT1, FBN1, FBN2, FGF7, FHL1, FILIP1L, FKBP10, FKBP9, FLNA, FN1, FOXF1, FRMD6, FSTL1, FTH1, FTL, GALNT5, GAS6, GJA1,
GLIPR1, GPC6, GREM1, GTF2IP4, HEG1, HGF, HIPK2, HMGA2, IFITM3, IGFBP4, IGFBP5, IL13RA1, IL1R1, IRS1, ITGA11, ITGA2, ITGAV, ITGB1, ITGB8, JCAD, JUN, KANK2, KLHL5, LAMA4, LAMB1,
LAMC1, LBH, LOXL2, LPAR1, LPP, LRRC17, LTBP1, LTBP2, LUM, MAP1A, MEIS1, MEST, MFAP4, MMP14, MMP2, MRC2, MVP, MYH9, MYL9, MYLK, MYOF, NAV1, NEK6, NID2, NPTX1,
NQO1, NR2F1, NRP1, NT5E, NUCKS1, OLFML2A, PALM2AKAP2, PAMR1, PAPPA, PBX1, PCDH18, PCOLCE, PCYOX1, PDE5A, PDGFC, PDGFRA, PDGFRB, PHLDA1, PHLDB1, PLAT, PLAU, PLK2, PLPP3, PLS3, PLXNB2,
POSTN, PTGS1, PTK7, PTPRK, PTX3, PXDN, QSOX1, RASSF2, RCN1, RELN, RHOBTB3, RND3, RPL10, RPS6KA2, RPS8, SEMA5A, SEPTIN11, SERPINH1, SFRP1, SGIP1, SH3BP4, SLC38A2, SLC4A4, SLFN5, SMAD3,
SOD2, SOX4, SPARC, SPATS2L, SPON2, STAT2, STOM, SVEP1, TAGLN, TBX2, TBX3, TCF12, TFPI, TGFBI, TGFBR2, TGM2, THBS1, THSD4, THY1, TIMP3, TMSB4X, TMTC1, TNC, TNFRSF19, TNFRSF21,
TNS2, TNS3, TPM1, TPM2, TPM4, TRAM2, TRHDE, TRIO, TRPA1, TTC3, TUBA1A, TWSG1, TXNIP, UACA, VAT1L, VCAN, VIM, VWA5A, WNT5A, ZC3H7B, ZCCHC24, ZEB1, ZFP36L1, ZMAT3, ZNF106

Down-regulated or lower (250):
ITPK1, NUSAP1, SLC7A5, YOD1, PFKP, GSKIP, TRIB3, SACK1G, JPT2, ZNF367, SYNE2, GGH, ZWINT, DBF4, PIP4K2C, ADGRG6, SC5D, CXADR, ARK2N, HAT1, TOM1L1, ASNS, TUBA4A, CHD1, SLC3A2,
ACSL1, HSPA4L, TMEM106C, PPT1, ATP13A2, NIPA1, CCT2, TSC22D3, CCT8, HAUS6, DOLPP1, ATP6V1E1, PANK3, MRPL18, HIP1R, CLCN5, SEC23B, PDE4D, LIN54, ERO1B, KIF21A, PIK3C2A, GOT2, HSPA1A, RORA,
HSP90AB1, PSMD14, SLC25A4, NUP205, MTHFD2, DDX21, DSP, STIP1, EPRS1, MCM2, HSP90AA1, CCND2, SLC1A4, RALGAPA1, EIF5, ENO2, FBXO28, DNAJB1, HSPA8, HYOU1, LDHA, CCT7, CCT3, DHCR24, DNAJC3,
ATAD2, CSTF3, SVIP, SLC35F2, MARS1, BMS1, CDC6, GRPEL2, MANF, EIF5A, DOCK9, FSTL3, GOT1, TOMM40, PSMD11, DTL, CKB, AFDN, EPHA2, CNBP, MTMR9, RBBP8, PRKAA2, RRP12, NCR3LG1,
FKBP4, KDM7A, SMC2, TARS1, OCLN, LIG4, MCM3, NUP88, HAGH, ORMDL2, PPIL1, E2F1, MCM7, SEL1L, STK40, AMD1, DENND5B, ITPR3, IFRD1, CACYBP, NEU1, EZR, HACD2, POLE3, UNC13B,
DDX24, PSMD3, NIPA2, PLAGL2, NET1, STIL, IFIT2, GART, MET, ARG2, TSPAN13, TCP1, PCMT1, SDHB, ATP6V0B, NDRG1, VLDLR, SDE2, DDX3Y, TUBB4B, ODC1, KBTBD2, GAN, HSPA9, ATF3,
GRPEL1, PRC1, PPM1G, HSPD1, NR4A1, HLA-B, CDK2AP2, CADM4, GRB10, CERS6, HSPH1, RHOB, PCGF5, PLEKHB2, NBEAL2, HSPB8, SLC7A1, H2AZ1, TIMM44, CD55, TMEM87A, AKAP12, ETF1, DDX39A, RPA2,
BCAS2, CYSTM1, C1QBP, ALDH3A2, NUP58, PNRC2, PAIP2, SLC38A1, ATP1B3, CSE1L, CRYZ, UBE2S, NETO2, DNAJB9, MCM4, PNP, AP1AR, MCM5, CEBPG, FDFT1, EBP, CDC25A, ECT2, PIK3CB, RNF149,
PGK1, SLC25A5, KRT18, SNRPB, LARS1, SARS1, RPS6KA1, ULBP1, ATP6V1B2, GHITM, PPL, SLC25A25, UTP20, CTSL, ERRFI1, AHSA1, IL11, PCK2, ACER3, NOC3L, SELENOK, TMX2, POLE, PTBP3, MIEF1,
ABLIM1, PLP2, PSAT1, CCT5, MYO19, CPEB4, HSP90B1, RRM2, HMGCR, HERPUD1, COPS3, SP4, EPB41, CCT6A, STX3, RPF2, UBQLN1, LGMN, TPM3, PDZD7, CYCS, SLC39A14, NRIP3, HSPA5, MCM6
